LJP005 BT20 3H-NU-7441-1.11
Homo sapiens, Enrichr library LINCS L1000 Chem Pert

Set type: genes differentially expressed after treatment with a drug or compound
Resource: https://clue.io/

Up-regulated or higher (13):
SOX9, COL9A3, CDK19, AQP3, DMTF1, SEMA6A, STAT3, YWHAB, DMD, BEX1, GRIA2, IGFBP7, FGFR3

Down-regulated or lower (11):
IRS2 PRDX2 CHI3L1 IL7R TRD SCGB2A1 PTX3 TAGLN ADGRG2 ANPEP CR2
